# UPF1 KD human GSE1703 sample 1039

Organism: Homo sapiens
Source: Enrichr library Gene Perturbations from GEO
Set type: genes differentially expressed after knockdown, knockout, mutation or overexpression of the named gene
Resource: http://www.ncbi.nlm.nih.gov/geo/

Up-regulated or higher (392):
CDIPT AP2M1 CKAP4 SELENOW NDRG1 LAMTOR5 YJU2B BCS1L SUGP2 PSMD9 GARS1 GDF15 RBM4 COX7A2 GPX1 AKR1A1 PSPHP1 CKS1B EIF2B2 RTL8C PGK1 HMOX1 CALU ERH PITPNM1
PARK7 TNFSF9 PRDX4 NOP16 DPH2 TMSB4X RUVBL2 ILF2 POLR2F TEX261 ATP6V0D1 PPIB ARF4 UBXN1 DYNLT1 MRPL49 NUP188 WHR1 IGFBP3 PTBP1 CCND3 CLUH YARS1 DPM2 SEC16A
CARS1 PYCR1 MYDGF UQCRQ ATP5MJ RANGAP1 NELFB SLC75A1 CLTA SLC1A5 TMED9 BAG1 PSPH OTUB1 PAM GLA GLB1 CEBPB DUSP1 CFL1 UBE2S RPL37A CREB3 RAE1 SERPINH1
SART3 TRMU RHOD PSMB5 MBD3 BUD31 YIPF2 FTL HSPA8 ARFIP2 KDELR2 RNF187 SIK1 SLC20A1 MAFF OAZ1 ARHGDIA IFITM1 DAP BANF1 ENTPD6 GANAB CSTB ERVH-6 PKD1
GRN GSTM3 DAPK3 SGTA HSD17B10 CYB5R3 BSG PSMD3 P4HB ATP6V0B POLE3 NEDD8 DMBT1 ASCC2 CCN2 TAGLN2 PMM1 PMP22 DYNLL1 COX4I1 MORF4L2 GIPC1 CD63 TRAF4 NUPR1
EIF3B IFRD2 CLIC1 MRPS12 MIEF1 AOPEP ADGRE5 ATP6AP1 IFRD1 SRM MYL12B SLC3A2 DEXI TUBA1B GAL EIF4E2 CNPPD1 GADD45A NQO2 JUND URM1 SSR4 PCK2 POLR2L CDC42EP1
PSAP ZNF593 POLR2G CYC1 NDUFS8 ETF1 ARHGEF18 ARHGAP1 FADS3 CCNB1 ZNHIT1 UBC ERAL1 RPS6KB2 COPE ARMCX6 PHB1 RBM3 RASSF1 CSRP1 CDKN1A SLC1A4 TRAF2 ATF4 RPS19
ID1 ATP5MF RING1 NNMT SSNA1 ACTB ACTN4 SCAMP3 WDR1 ZNRD2 TUBB3 TIMP1 HINT1 LASP1 PMM2 TM4SF1 NBPF9 PRDX1 DKC1 NME2 SDC1 ASNS SERPINE1 SFN BMERB1
CDA TNFRSF10B EIF4A2 PDCD6 CLSTN1 GABARAPL1 ARF5 FLOT1 COX6A1P2 IER3 SQSTM1 VPS72 MYL6 TECR RETREG3 CANX SMG5 PTTG1IP GPRC5A LGALS1 IP6K1 CAMTA2 EIF3F NPM3 STC2
PTP4A2 TIMM44 ANXA5 EIF4G2 STX1A ADM YWHAH ACTG1 KLHL21 COX5B CCN1 CHST3 DNAJC11 ATP6V0C COX7A2L ARF1 SLC25A6 S100A2 PEA15 TRIP6 PHF1 SFI1 GNG5 FAU CDC25B
LYPLA2 HDGF EXOSC7 PLP2 PHLDA2 ARFRP1 TMED3 TUBB4A TUBB GABARAP PFDN5 FKBP4 IMP4 RABEPK ATP6V1F KXD1 TUBA4A EIF1 CD70 ALG3 TSPO MRPS11 SSR2 HAX1 KIFC3
BCAP31 TAGLN EZR JTB MRPL28 SLC7A5 TMEM147 TBL2 ACP1 AP2S1 LAPTM4B GFUS MAP1LC3B NELFE MTHFD2 MPI GRK6 TMED10 TSC22D3 TADA3 RAB32 TUBB4B TMSB10 XBP1 EIF4EBP1
KRT10 ID3 TUBB2A EEF1D CTSL PSMD8 TXNRD2 RPLP1 AP3S2 DAD1 DDIT3 ERP29 CDK2AP2 ARPC4 RAN TKT HTRA1 WBP2 POLR2E SEPTIN9 USP22 AP1B1 TAF10 CLN3 GSTO1
SYNGR2 FSTL3 PDE2A CLCN7 DNAJB2 DDX39A PTPA ARIH2 KRT17 CLU SNRPB AKR1C1 UPP1 RPS5 MAEA SARS1 EIF3I U2AF1 PTPRF LITAF NONO EIF6 PI4KAP2 RPL10 SDHA
IFITM3 PHGDH LGALS3 ETHE1 SEC61B PFN1 ODC1 AKR1B1 SND1 PPIF SLC16A3 PLK1 XPO6 PPP1CA CAVIN1 MYL9 RPS10 ENO1 LTBR PHB2 PPP1R11 PRKAG1 POLR2H SNRPD2 NDUFA1
RABAC1 S100A11 DNAJB1 B4GALT2 CDC37 RPL37 MAZ NSUN5P2 IER2 ATP1B3 HSPA5 LOC150776 YIF1A ARPC2 NME1 SLC39A14 ARFGAP2

Down-regulated or lower (208):
AGRN ALDOA ANP32B ANXA2P3 ATP1B1 ATP5F1C ATP5PO ATXN10 B2M BASP1 BLVRB BTBD3 BTF3 CACYBP CALM2 CAPNS1 CBX3 CCT2 CCT5 CCT8 CDKN2C CHD4 CKB COL3A1 COX8A
CSE1L CYBA CYCS DDX5 DNAJA1 DSTN DTX2P1-UPK3BP1-PMS2P11 DUT DYNC1H1 EDN2 EEF1A1 EEF1A2 EEF1G EEF2 EIF3E EIF3M FASN FBL FEN1 FLNA FSCN1 FTH1 G3BP2 GAPDH GGCT
GLO1 GNAS GPI GSTM1 H3P6 HLA-C HMGN1 HMGN2 HNRNPA2B1 HNRNPC HNRNPM HSP90AA1 HSP90AB1 HSPB1 HSPD1 HSPE1 HSPG2 IGFBP6 IGFBP7 IMPDH2 ITGA5 KRT18 L1CAM LAMP1 LANCL1
LDHA LDHB LGALS3BP LOC642817 MCM6 MCM7 MFAP2 MLLT11 MSN MT1A MT1E MT1F MT1H MT1M MT1X MYC MYL6B NACA NAP1L1 NDUFC1 NPM1 NPTN NUCLEOLIN NUP155 PABPC1
PCBP1 PCLAF PCNA PFN2 PGAM1 PGRMC1 PKM POLD2 PPIA PPL PRSS22 PSMA3 PSMA4 PSMA6 PSMB1 PSMB2 PSMB6 PSMC5 PSMD1 PSMD2 PTMS RACK1 RARS1 RPL10A RPL11
RPL12 RPL13 RPL13A RPL14 RPL15 RPL17 RPL18 RPL18AP3 RPL19 RPL23 RPL23A RPL24 RPL27 RPL28 RPL29 RPL3 RPL30 RPL31 RPL32 RPL34 RPL36A RPL38 RPL4 RPL41 RPL5
RPL6 RPL9 RPLP0 RPS11 RPS12 RPS14 RPS15A RPS17 RPS18 RPS2 RPS20 RPS21 RPS23 RPS24 RPS25 RPS27A RPS28 RPS29 RPS3 RPS3A RPS4X RPS6 RPS7 RPS8 RPSA2
SELENBP1 SEM1 SEPTIN2 SERBP1 SERPINE2 SET SHC1 SKP1 SLC25A3 SNCG SNORA21 SPAG7 SREBF1 SRP9 SRSF3 SSB STRAP SUB1 SYN1 SYPL1 TCP1 TGFBI TPM2 UBA1 UBE2I
UBE2M UQCRB VCP VDAC3 WNT6 XRCC5 YBX1 YWHAQ

Study: GSE1703
